# KLF11

Organism: Homo sapiens
Source: CM4AI KOLF21J CRISPRi Gene Perturbation Atlas, Harmonizome

Up-regulated genes (226):
SLC36A3, CDH18, HOMEZ, HNF1B, H3-7, SPATA25, PTPRC, ANKRD55, ANKRD65, FRMD7, SCFD2, B4GALNT1, ZNF582, WDR64, C10orf105, FGF7, EPPK1, OR51M1, NANOGNB, TSHZ1, EPAS1, MUC6, BTNL2, RAB40AL, OR1R1,
FAM186A, FGF16, CD300LG, RPUSD3, SLC16A11, SERTM2, EPN3, NDUFS3, KLHL1, TPPP3, CPNE5, B3GNT3, CTXN3, DCST1, TEKT5, DEFB124, APOL4, MUC17, ADGB, CITED1, GINS2, RAB8A, SMIM41, SEMA3G, IFITM10,
PNLDC1, UGT8, ZIC4, SYTL1, PDK4, KLLN, FCER1G, ZNF446, ZEB2, PPIC, CARD18, TMPRSS11A, PRR29, PAX7, FAM240A, MYBPC1, OR56A4, MOB3B, GREM1, SLC38A9, HAL, MAGEB3, ZNF17, KASH5, ARFGEF1,
CDRT15L2, CD96, SUPT20H, ABHD11, H2AC12, ZNF722, SLC28A2, NTRK2, TMEM40, CCR8, DNAAF1, FBP2, TF, CTXN2, H2BC11, SPMIP1, C4BPA, TBC1D28, PBOV1, DAND5, BAHCC1, ZNF626, BAIAP3, ASTN1, ASCL5,
OR2J3, ADTRP, ARHGEF18, MAP3K7CL, NAA11, ADORA3, TMC3, ATOH7, FAM187B, IZUMO3, H2BC5, OR14A2, FOXR1, CFAP276, APOBEC4, PPBP, ALAS2, BCL2L15, TAS2R50, CEP78, KLHL41, IRX5, PIGU, RGPD3, FRG2C,
ASIC1, PCDH8, KCNJ15, TRAFD1, C5orf46, RBM18, STRIT1, PAX3, CLEC3A, RPS6KA2, FLACC1, PPP1R3G, ASCL2, OR56A1, PRR4, RNF4, GOLGA8R, ZNF514, C22orf31, NOTCH2NLR, SMIM45, DSG3, CHRNA6, CD1C, AKR1C8,
HPGDS, TLR8, CFAP119, SHISA3, OR11A1, TLE6, GBP6, MIA, IDUA, CD80, AZGP1, AKAP3, RCN3, TUBB1, YIPF7, CD6, PHF24, SLC25A41, GBP7, ARMC12, BEND2, KCTD3, ZNF674, RILPL2, MED26,
CTXND1, TNNI2, OTOS, CCDC154, ADRA2A, FBXL8, PGR, PHF21B, MSX1, DNAI2, PEX6, UNC5D, LRRC10B, IRX1, SPATA9, PRELP, TBC1D10C, IQCF3, ISLR2, GCNT3, C21orf140, GPR85, LYZL6, GDF6, MMP13,
DNAI3, FUT1, LHX9, GH2, S100A14, ZNF566, DLX3, PCDHAC1, CYP2C8, PLPP4, SULT2A1, FKBP1C, SCIN, LRRC45, SPDEF, LTB4R2, BTN3A3, GNAT3, C1QTNF7, PPP6R1, C1QL2, TCHH, ZNF652, ASPA, ANGPTL8,
HBG2
